ZFAND1
Homo sapiens, Harmonizome dataset CM4AI KOLF21J CRISPRi Gene Perturbation Atlas

zinc finger, AN1-type domain 1.  (NCBI Entrez Gene Database, 79752)

Set type: gene perturbation
Association: gene-gene perturbation associations by differential expression of gene A following perturbation of gene B
Measurement: gene expression by RNA-seq

Increased expression (209):
INTS6, SLC9C2, POF1B, ST6GALNAC2, ADRB2, GHRH, CKM, SST, AQP7, OR10G4, ALOXE3, MAPK8IP2, TACR2, PRM1, CDKN2A, TRADD, YIPF7, FAM81B, CASQ1, KRT17, FNDC8, KLHDC1, CFAP276, MAP3K4-AS1, MYL3,
LY6G6D, MYLK2, GOLGA6L4, EPHB3, RANBP17, CFHR3, PGBDF, CYTIP, PKP1, SLC6A19, PCDHB6, GLUD2, ADGRE3, FGF21, ASB15, MAP3K7CL, TCHH, OSR2, CHRNB3, OVCH1, DUSP10, GRP, EVI5, STC2, PSCA,
METTL2B, TRIM74, ZNF230, ASB10, OLIG2, PAX7, PAX6, KCNJ9, HBA1, SKOR1, MYL4, TSSK4, CSNK2A2IP, AVPR1B, ST6GALNAC1, GPR35, ASB5, C15orf62, HNF1B, LTF, FOXD4L5, C3AR1, GBP6, SFTPA2, CIMIP2B,
SPMIP1, CTXND1, MYMK, LHFPL7, H2AC1, ELOA2, CIROP, GDF9, FAM131C, OLAH, NFILZ, OR7C1, LRTM3, GGT5, PCDHA3, ZNF98, SLC22A16, LDHAL6B, PTP4A1, IL6, BLNK, VCX3A, C7, CELA2A, MTSS1,
PRR4, TCF23, NHLRC4, TAS2R5, NDFIP2, SCML2, MAP3K19, GOLGA6D, ALDH3B1, MAB21L3, APBB1IP, URAD, TEKT1, CYP1A1, CPSF4L, RAD51C, NGB, MRPL48, GALK1, SOWAHA, MRLN, TUBA8, EDN2, DQX1, CNGB3,
KLK12, PROK1, PSG9, MSMP, BHMT, KCNA1, LAMB4, DKK1, LRRN4, GOLGA8K, UBXN10, PGR, DMRT2, RSF1, SPATA9, CHRNA1, PTPN22, ITGB2, RRM2, C7orf33, DMRT3, C18orf63, OSBPL10, SLITRK2, POTEF,
FGF18, OTOL1, FXYD2, ZC3H4, LAMP3, TUBAL3, KCNH3, KRTAP4-1, SPNS3, ZPLD1, ICAM2, ANXA2R, MACC1, ZBED8, DCAF8L2, AMER2, ESAM, PLA2G4A, GNG8, MPND, PRR29, ABCA4, IFNE, CSF3R, SLC10A6,
LGI4, STK38, NOPCHAP1, MCOLN3, CCDC175, GAPDHS, TRIM73, DEAF1, THAP2, SLC37A3, SMARCE1, TP53INP1, CDH18, NSMCE1, HOMER2, HNRNPA1L2, TAMM41, TSPAN14, SLC7A3, POLR3G, FOSL2, C1orf115, SHISAL1, SLC35A2, F2R,
APBB1, CDC5L, MBD5, ARFGAP1, FAT4, PPIL4, HERC1, SYNGR1, UBA3

Decreased expression (107):
- IL23A (interleukin 23 subunit alpha)
- CCDC63 (coiled-coil domain containing 63)
- PPP1R1A (protein phosphatase 1 regulatory inhibitor subunit 1A)
- HMGCS1 (3-hydroxy-3-methylglutaryl-CoA synthase 1)
- BARX1 (BARX homeobox 1)
- SEMA3G (semaphorin 3G)
- BATF2 (basic leucine zipper ATF-like transcription factor 2)
- TBX10 (T-box transcription factor 10)
- STK32C (serine/threonine kinase 32C)
- ARHGAP25 (Rho GTPase activating protein 25)
- ZFAND1 (zinc finger AN1-type containing 1)
- SERPINF2 (serpin family F member 2)
- ANOS1 (anosmin 1)
- DCHS1 (dachsous cadherin-related 1)
- IPO13 (importin 13)
- SERPINH1 (serpin family H member 1)
- CD160 (CD160 molecule)
- ADAMTS18 (ADAM metallopeptidase with thrombospondin type 1 motif 18)
- RDH10 (retinol dehydrogenase 10)
- NOL3 (nucleolar protein 3)
- NLRP1 (NLR family pyrin domain containing 1)
- SRRM5 (serine/arginine repetitive matrix 5)
- ADCY4 (adenylate cyclase 4)
- C16orf89 (chromosome 16 open reading frame 89)
- C8orf34 (chromosome 8 open reading frame 34)
- ABI3 (ABI family member 3)
- PPP2R2B (protein phosphatase 2 regulatory subunit Bbeta)
- CFAP95 (cilia and flagella associated protein 95)
- VWA2 (von Willebrand factor A domain containing 2)
- SNAP91 (synaptosome associated protein 91)
- ACSS1 (acyl-CoA synthetase short chain family member 1)
- IRF4 (interferon regulatory factor 4)
- GLYCTK (glycerate kinase)
- GLRX5 (glutaredoxin 5)
- COL26A1 (collagen type XXVI alpha 1 chain)
- PDCD5 (programmed cell death 5)
- ANGPTL8 (angiopoietin like 8)
- POSTN (periostin)
- ZNF556 (zinc finger protein 556)
- TDRD6 (tudor domain containing 6)
- PCDHB13 (protocadherin beta 13)
- MPIG6B (megakaryocyte and platelet inhibitory receptor G6b)
- ARL5C (ARF like GTPase 5C)
- CTNNBL1 (catenin beta like 1)
- TF (transferrin)
- KLHL33 (kelch like family member 33)
- RAB36 (RAB36, member RAS oncogene family)
- MOSPD2 (motile sperm domain containing 2)
- LRG1 (leucine rich alpha-2-glycoprotein 1)
- ERVW-1 (endogenous retrovirus group W member 1, envelope)
- DLX4 (distal-less homeobox 4)
- CD27 (CD27 molecule)
- MAGEB17 (MAGE family member B17)
- ZMYND12 (zinc finger MYND-type containing 12)
- ERH (ERH mRNA splicing and mitosis factor)
- ICMT (isoprenylcysteine carboxyl methyltransferase)
- S100A14 (S100 calcium binding protein A14)
- SLC25A34 (solute carrier family 25 member 34)
- TSPAN16 (tetraspanin 16)
- CPLX1 (complexin 1)
- PEAK1 (pseudopodium enriched atypical kinase 1)
- NID2 (nidogen 2)
- HNRNPA1 (heterogeneous nuclear ribonucleoprotein A1)
- MFAP2 (microfibril associated protein 2)
- UBE3B (ubiquitin protein ligase E3B)
- ZDHHC4 (zDHHC palmitoyltransferase 4)
- ZC4H2 (zinc finger C4H2-type containing)
- SERHL2 (serine hydrolase like 2)
- SEPHS2 (selenophosphate synthetase 2)
- ID2 (inhibitor of DNA binding 2)
- FOXO3 (forkhead box O3)
- BLTP3A (bridge-like lipid transfer protein family member 3A)
- OVCH2 (ovochymase 2)
- TMEM59L (transmembrane protein 59 like)
- METTL18 (methyltransferase 18, RPL3 N3(tau)-histidine)
- HECA (HECA ribonucleoprotein granule regulator)
- SCYL1 (SCY1 like pseudokinase 1)
- RPS19 (ribosomal protein S19)
- CACNA1F (calcium voltage-gated channel subunit alpha1 F)
- ATP8A2 (ATPase phospholipid transporting 8A2)
- DMRTA1 (DMRT like family A1)
- OPRK1 (opioid receptor kappa 1)
- INTS2 (integrator complex subunit 2)
- CRYBG2 (crystallin beta-gamma domain containing 2)
- HSDL1 (hydroxysteroid dehydrogenase like 1)
- RPRML (reprimo like)
- TBC1D13 (TBC1 domain family member 13)
- GTF2A2 (general transcription factor IIA subunit 2)
- ARL17B (ARF like GTPase 17B)
- CHORDC1 (cysteine and histidine rich domain containing 1)
- RERG (RAS like estrogen regulated growth inhibitor)
- TMEM51 (transmembrane protein 51)
- GCDH (glutaryl-CoA dehydrogenase)
- PLEKHA6 (pleckstrin homology domain containing A6)
- ZNF234 (zinc finger protein 234)
- AKIRIN1 (akirin 1)
- RFESD (Rieske Fe-S domain containing)
- PLS1 (plastin 1)
- UPK1B (uroplakin 1B)
- RAB3A (RAB3A, member RAS oncogene family)
- LYSMD1 (LysM domain containing 1)
- ZFP57 (ZFP57 zinc finger protein)
- GDE1 (glycerophosphodiester phosphodiesterase 1)
- HSPA1L (heat shock protein family A (Hsp70) member 1 like)
- TSHZ1 (teashirt zinc finger homeobox 1)
- TTC7B (tetratricopeptide repeat domain 7B)
- IL17RA (interleukin 17 receptor A)
